# RPS6KA1 knockdown 96h HT29

Organism: Homo sapiens
Source: Enrichr library L1000 Kinase and GPCR Perturbations
Set type: genes differentially expressed after knockdown, knockout, mutation or overexpression of the named gene
Resource: https://clue.io/

Up-regulated or higher (300):
KLRK1 MMP24 TAP2 HRH2 OR7E19P MPP1 PARP11 POFUT2 PDCD6 RGSL1 SEMA4G MAL GDF5 PPY2P RAB2A TACO1 SCAND2P TLL2 ZNF613 ADAM30 TRAPPC9 ZZZ3 PDX1 TSPO PRKN
CACNA1B AIRE GABRQ C1orf116 LOC100507619 WDR25 CD69 H2AC15 TSR3 CYP2C9 ADAM7 DPF3 CCDC9 LRRC31 TLE1 IK PCDHB12 GSTZ1 ARL4D PIAS1 GPR6 LFNG IGLV4-60 SLC26A1 SLC49A3
UTP14C SIX5 THAP3 FAS SLIT1 KCND3 VCX2 ZNF767P PRKACG TCL6 KIAA0509 PTGER3 ZNHIT1 ENTPD2 LOC100130741 FHL5 SCN4A IKZF4 RTEL1 SNED1 TBX6 SLC6A2 MAP2K5 GRIP2 MTREX
VAPA SGK2 ORC5 RGS6 ZNF750 NSUN3 HLCS KLK15 RPL30 PPIL6 HOXD9 POU2F2 APOL2 GGTLC2 PDGFB CFAP70 PDCD5 FSCN2 ECH1 CD300C PLCB1 HOXB9 FAN1 NDUFS6 NDUFB7
ELL KIAA1654 ETV3 PCDHB1 PRKAG2 TRAPPC6A DKKL1 SULT1C2 BOK SIGMAR1 LOC100506571 CCDC106 FLNB FCER1A ZNF197 AVP ACVR1B IL5 NFIX ABCD4 TNN PLCH1 SIL1 MTERF1 CDX2
PABPC3 SNTA1 LOC729164 RAP1GAP GOLGA8A ATP5ME SLC7A10 ERH KAT8 TRPV5 EDA MEPE USP22 NOC4L HCG9 PHAF1 MSI1 DEFB126 ZSCAN2 FNDC8 C8A ETV7 GNAT3 GPX5 ANKMY1
KCNJ10 IKBKE GRIK1 VPS13C PDE6A KIR2DL2 STOML1 SSX1 SAYSD1 AQP6 LOC440792 EXTL2 HNF1A B9D2 S100A5 SGCA SARS2 ZNF205 OR2H2 PARP3 LARP7 WNT1 CYTH3 NPEPL1 POU6F1
CFAP410 SLC6A11 CEMP1 NKX6-1 GPR25 ZBTB43 AMBN MECOM LOC399904 BORCS8 DGCR11 PPP1R2C LOC100131510 DOCK9 HPR PACC1 E4F1 CDKN2C SMOX UBE3A NUDT7 GFER LMF1 MYNN PEX16
C9 CYP2R1 SNRNP35 MVP TAAR5 KLHL28 LAMA1 COQ7 CASP10 SHARPIN POLL BET1L LOC257152 COBLL1 CCKAR RREB1 LGI1 GFRA2 SP3P B3GALT5 TRIM15 DYRK1B ZNF710 ARNT HLA-DOB
HSF4 PPDPF OSBPL2 HS3ST3B1 SYT12 FAM182A SLC16A8 GUK1 GLP1R TRIOBP MTMR8 ARHGEF10L VPS16 SLC22A7 LINC00474 ROS1 CXCR3 MKRN7P ZIM2 PLAAT2 OCLM NYX MED27 SLC9A7 CCL16
OR10C1 FLJ11710 SYN2 ZBP1 HAP1 GPT TUBA8 DOP1A WFDC2 OR1G1 IFFO1 ZNF787 PLPPR4 TTPA CXCL9 BRF1 HIF3A CST6 SEC14L4 KRTAP1-1 MGAT5 AP5S1 MAN2C1 RPL18 TRIM17
TBC1D31 MAGEC3 LOC145678 NTN3 IQSEC3 HOXC4 ZNF205-AS1 GAD2 MAPK4 KHDC4 ROBO4 TTLL3 TUBGCP2 RBMXL2 PCCB LOC100287483 S1PR2 SIDT2 USO1 ATAT1 ADAMTS13 C2orf72 APC2 PIK3C3 PXN

Down-regulated or lower (300):
FOSL1, TMCO1, MYO1F, SLC47A1, DEPP1, TAF11, SMPDL3B, DDX19A, ZNF442, GART, NUP50, NRF1, TOE1, PARP1, KHNYN, OR3A2, SLC15A1, NPVF, PHTF1, HAT1, JPT2, WAC, ADARB2, LRAT, MDM2,
THOC5, OTUD7B, RGS11, TRMT44, CUL4B, ADAM22, DMD, CSTF2, CCAR2, WDR4, CBLN1, DMC1, SCGB1D2, CTRB2, DCTN4, CENPO, GABRA6, GLI3, TIMP1, H4C6, YME1L1, MSX2, ZNF460, TSBP1, RPS7,
UBE2A, ERCC6L, PCYT1B, ABCB4, EIF2B5, GPR75, ACE2, AIP, ACTB, ABCG2, ADGB, FAM86C1P, HES2, CNTN6, TIMM8A, SPACA1, ELP6, CETN2, NUDT9, IL12B, PSMB6, CEP97, COQ8B, LPAR4, CXCR1,
RAX, RPS6KA1, RPS6, RAVER2, SLC22A2, IER3, PSMA2, ACYP1, DNAH2, PFN1, BTBD18, PARD6B, BUB1, CDC20, TOP3A, MYL12B, PDPR, KCNH1, FOXD3, RPS2P45, NRAS, PCDHB17P, CES1, GSG1, RPS24,
ST8SIA3, ADRA1A, NOCT, TMEM183A, ZBTB33, DIAPH2-AS1, WDCP, CD320, LOC729799, SENP3, CENPA, AURKA, DLX4, PPP2R3C, GINS3, UBE3C, DSN1, LOC57399, GABRG3, AAK1, CMA1, PIN4, ZNF208, ZNF41, DBI,
RPL7A, FKRP, NOL10, MSH4, LLPH, H4C4, ZNF180, OR12D2, STRN, MYO16, MED17, BTD, MEP1B, SDC1, CSTF2T, SPAG6, TPRA1, MTNAP1, IL23A, F2RL2, REPS2, LGALS4, PEX14, BIRC5, ASB4,
LOC100507164, TUBA1B, ADGRG3, PTTG2, LOC100294145, RPL41, CDC14A, DOCK5, ABCF2, MTMR7, HERC4, PYCR1, TEF, ITGAE, KNL1, CDY1, AKAP5, PSMC3IP, RPS18, NABP1, NAG18, H3-4, NUP85, ABI2, N4BP2L2-IT2,
GCM2, LRIF1, ZCCHC4, RPS3A, ZNF202, ZNF556, ZBTB6, NOP16, ZNF749, TRPC2, CFAP298, GAPDH, FASTKD2, ZNF221, ATAD5, HSPA1L, RSU1, MCF2, KRT36, SLFN12, TYRO3, IFT81, GMCL1, SMG7, IGHV5-78,
NUP188, CCDC86, TMT1A, SELENOT, ZZEF1, LPAL2, METTL4, CSRP1, CENPQ, PRDM10, CDC25C, NDUFAF7, ACTR1B, GCH1, CLEC4M, EN2, NME8, ATXN3L, ELOA2, FGF12, MIA2, IL1RN, PGLYRP1, CAVIN1, ZNF484,
IFNA1, FEN1, GABRA3, COX7A2L, AFG2B, PAX3, RPS10, HOXD12, PDE12, PSG11, HSD17B10, ABHD5, RRP8, E2F8, SKA1, SNTB2, TAS2R9, FBXL18, BRDT, OR2F2, SUPT3H, AUNIP, DBF4B, EXOG, GLO1,
ATP1B4, ZNF142, SOX30, BTF3P11, MCFD2, RAD51, DIS3, STEEP1, NOX3, LBX1, NCAPH, PSMD9, MAU2, CFL1, SUMO1, PAEP, CD164, PLPP3, PAPSS1, LMTK2, EEF1A1, POLR3E, QSER1, SCN9A, MYO15A,
FAM224A, SLC18A1, SPATA6L, FDXR, TUBA1C, GLP2R, SUV39H2, KCNJ14, THAP11, NECTIN3, GPR68, RNFT1, ARK2N, MAP7D3, PRKY, SOX1, RAB7A, TRA2B, LRRN2, TRPC3, MORF4L2, SIGLEC9, KIF2C, DCUN1D4, ZNF550
